Organism: Homo sapiens
Source: CM4AI KOLF21J CRISPRi Gene Perturbation Atlas, Harmonizome

Up-regulated genes (230):
ACOX2, ACTL10, ACVR2A, ACYP1, ACYP2, ADAR, ADARB2, ADGB, ADORA2B, ADRB3, AGMO, ANKFN1, APOC2, ARHGAP20, ARHGEF2, ARHGEF38, ASDURF, ASIP, AURKB, AXDND1, BIRC6, BRINP3, C13orf46, C14orf119, C1QTNF12,
C2orf80, C6orf118, C7orf25, CA1, CACFD1, CCR3, CD226, CD6, CD68, CD96, CDC42EP1, CDH26, CDH4, CFAP47, CFAP74, CHCT1, CHD7, CHTF18, CISD3, CKM, CLCF1, CLCNKA, CLDN11, CLEC6A, CLNK,
COL19A1, CRABP2, CRIP1, CRTC2, CRYGN, CTSF, CYP2C8, CYRIB, DCAF12L2, DRICH1, EDDM13, EFTUD2, ENTPD2, FGF18, FMOD, FNIP1, FZD1, GAS2, GATAD2B, GDPD3, GFI1B, GH2, GOLGA8N, GPBAR1, GPR52,
GPR75, GRIK4, GRIN1, GRK7, GUCY2D, GUCY2F, HAVCR1, HCST, HEATR9, HEXA, HHLA2, HIGD1C, HJV, HPR, IARS2, IGSF22, IHO1, IL16, IL21R, IL31RA, IL4I1, ISLR2, KCNA6, KCNIP3, KHDC3L,
KIF12, KIFC3, KLB, KMO, KRTAP13-4, LDHC, LECT2, LIN52, LPAR5, LRRC14, LRRC24, LRRC26, LRRIQ3, LURAP1L, LY6G5C, LY86, MAGOHB, MALRD1, MARCHF10, MCCD1, MEIG1, MEOX1, MFAP5, MGAT4D, MLN,
MOCOS, MRC1, MRLN, MSX2, MTA1, MTNR1B, MUCL3, MYO9B, NAE1, NPFF, NPIPA7, NR4A3, NT5C1B, NTRK2, OCM, OPRM1, OPTC, OR51I2, OR52E4, OR52K2, OVCH2, PADI3, PALB2, PANO1, PCDHB8,
PDE6A, PEX14, PGAM4, PLA1A, PLA2G5, PLG, PPM1B, PRDM9, PRPH, PRSS38, PSD2, PSMC4, PSTPIP1, PTPN22, RBM20, RIN1, RNF213, RNF222, ROMO1, RPH3A, RSPH10B2, SAMD11, SATB2, SBK1, SCN10A,
SERPINE3, SIGLEC15, SIRT1, SLC16A8, SLC22A11, SLC25A40, SLC31A2, SLC35D3, SLC35G5, SLC38A3, SLC52A1, SLC8A3, SLITRK1, SLURP2, SLX1A, SMAD4, SMIM41, SMPDL3A, SNX32, SPHK1, SPMIP10, SULT2B1, SYTL4, TACR2, TCN1,
TERF2, TESK2, THRSP, TLDC2, TM4SF1, TMEM176B, TMEM215, TMEM45B, TMPPE, TRARG1, TREX2, TRH, TTR, TUBB8, TXNDC17, TYR, UGT2B17, USP6NL, VCX3B, VPS13C, VPS36, VPS72, VWA3A, VWA7, WFDC5,
WFDC9, ZNF575, ZNF583, ZNF669, ZNF782

Silenced gene: USP24
